Organism: Homo sapiens
Source: Enrichr library LINCS L1000 Chem Pert
Set type: genes differentially expressed after treatment with a drug or compound
Resource: https://clue.io/

Up-regulated or higher (57):
- AAK1 (AP2 associated kinase 1)
- ACO2 (aconitase 2)
- ALDH9A1 (aldehyde dehydrogenase 9 family member A1)
- AP1S1 (adaptor related protein complex 1 subunit sigma 1)
- ASPN (asporin)
- ATN1 (atrophin 1)
- ATP6V0A1 (ATPase H+ transporting V0 subunit a1)
- BAIAP2L2 (BAR/IMD domain containing adaptor protein 2 like 2)
- BMP7 (bone morphogenetic protein 7)
- BRD3OS (BRD3 opposite strand)
- CAD (carbamoyl-phosphate synthetase 2, aspartate transcarbamylase, and dihydroorotase)
- CASKIN2 (CASK interacting protein 2)
- CCNC (cyclin C)
- CD93 (CD93 molecule)
- CHML (CHM like Rab escort protein)
- CRB1 (crumbs cell polarity complex component 1)
- DPYSL4 (dihydropyrimidinase like 4)
- DSG2 (desmoglein 2)
- DUSP7 (dual specificity phosphatase 7)
- EN2 (engrailed homeobox 2)
- ETF1 (eukaryotic translation termination factor 1)
- FSD1 (fibronectin type III and SPRY domain containing 1)
- HSPG2 (heparan sulfate proteoglycan 2)
- IDH3A (isocitrate dehydrogenase (NAD(+)) 3 catalytic subunit alpha)
- IFT122 (intraflagellar transport 122)
- IGF2R (insulin like growth factor 2 receptor)
- ITCH (itchy E3 ubiquitin protein ligase)
- KAT6B (lysine acetyltransferase 6B)
- KCND3 (potassium voltage-gated channel subfamily D member 3)
- KLK8 (kallikrein related peptidase 8)
- LHCGR (luteinizing hormone/choriogonadotropin receptor)
- LOC100508797
- MARS1 (methionyl-tRNA synthetase 1)
- MROH9 (maestro heat like repeat family member 9)
- MRPL24 (mitochondrial ribosomal protein L24)
- NEUROG3 (neurogenin 3)
- NFATC3 (nuclear factor of activated T cells 3)
- NMT1 (N-myristoyltransferase 1)
- NPAS1 (neuronal PAS domain protein 1)
- NRIP3 (nuclear receptor interacting protein 3)
- OGT (O-linked N-acetylglucosamine (GlcNAc) transferase)
- OPA1 (OPA1 mitochondrial dynamin like GTPase)
- P2RY14 (purinergic receptor P2Y14)
- P2RY2 (purinergic receptor P2Y2)
- PDIA5 (protein disulfide isomerase family A member 5)
- PGAM1 (phosphoglycerate mutase 1)
- PUS7L (pseudouridine synthase 7 like)
- RBCK1 (RANBP2-type and C3HC4-type zinc finger containing 1)
- RPS6KB1 (ribosomal protein S6 kinase B1)
- SNHG20 (small nucleolar RNA host gene 20)
- SYNRG (synergin gamma)
- TADA3 (transcriptional adaptor 3)
- TANK (TRAF family member associated NFKB activator)
- TBC1D1 (TBC1 domain family member 1)
- ULK2 (unc-51 like autophagy activating kinase 2)
- ZNF10 (zinc finger protein 10)
- ZNF335 (zinc finger protein 335)

Down-regulated or lower (46):
LYRM1, CYB5B, HADHB, BEND5, CASP2, ARHGAP25, ITGB5, CYP2C9, NFE2L2, KNOP1, CUL4B, CEP135, CFLAR, CSTF1, RECK, RPL18, DDX19A, SLC3A2, ATP2B1, ANXA11, DPY19L2P2, CUL4A, TRAPPC11, DNAL4, AMACR,
DHRS11, RAI14, ADSS2, BPESC1, CLDN5, DNPH1, PLXNA1, DSP, CD6, SIKE1, PAN2, ATP9B, FAM149B1, CCPG1, GMNN, ELL2, CXCR1, AGXT, DKK3, NFIL3, HGH1

Set: CPC004 HCC515 6H-gr 113808-10.0
